ZNF70
Homo sapiens, CM4AI KOLF21J CRISPRi Gene Perturbation Atlas, Harmonizome

Up-regulated genes (248):
AADAT ABCA4 ACADL ADAD2 ADAMTSL5 ADORA1 AIFM3 AIG1 AJAP1 AKR1B15 ALOX12 ANKFN1 APLN ASB1 ASB10 ATOH7 ATP10B ATP2B3 B4GALT7 BCL2L15 BSN C2orf66 C3AR1 C7 C8orf90
C9orf57 CA5A CACNA2D4 CALHM4 CCDC154 CCDC183 CCDC42 CCL17 CCND3 CD163 CD6 CD8A CDCP2 CDKL3 CDX2 CELA3B CEP295NL CFAP141 CFAP276 CFAP418 CGA CHI3L1 CHRND CIMIP3 CIROP
CLIP2 CLPS COG5 COX7C CPB2 CPLX1 CPLX4 CPS1 CROCC2 CROT CSF3R CSNK2A2IP CSRP3 CTTN CWC25 CX3CL1 CXCL14 CYP4F12 DEFB124 DGCR6 DGKI DKK1 DLX5 DNAJC5B DPP8
DQX1 EDAR EHF EIF1B ERCC5 ESRRG ETV3L FER1L6 FIMP1 FOLR2 FOS FRMD7 GABRA6 GABRD GALNT15 GAN GARIN6 GATA2 GATA6 GC GDF11 GJB5 GMFG GNLY GPR149
GPR35 GRXCR1 GXYLT1 H1-8 H2BK1 H3-4 HAUS3 HGD HIC1 HIGD2B HSPB6 HYKK IFIT1 IGFBP1 IGFL3 IL17B IL22RA1 ISX ITGB3 ITGB7 ITIH6 ITPKA JCHAIN KCNK7 KCNK9
KIAA0319L KLK4 LGALS9 LOC124904411 LRRC32 LRRC52 LRRC72 LSM3 LSM7 LTB4R2 LY6G6F LY6K LY6L MEIS2 MID1IP1 MUC12 MUC20 MYOC NDUFA5 NDUFS2 NFE2L2 NMUR2 NNMT NPAS4 NRARP
NRSN1 NT5DC4 NXNL1 OIT3 OR1M1 OR8G5 OSGEP OSGIN1 OTOF P2RX6 PBX1 PCDHGB5 PCDHGC5 PDE4D PENK PGR PI16 PLAAT2 PLIN1 PNPLA1 POU2F2 PPEF2 PRDM9 PRR27 PRR29
PRSS23 PRSS38 PRTN3 PSAPL1 PSPN PTGIR PTH1R PTMS RABGGTB RCN3 RHOXF2 RPL17 RPL39 RSAD2 SAXO4 SEC61B SLC22A7 SLC22A9 SLC25A23 SLC26A9 SLC28A2 SLC38A3 SLCO4C1 SLX1A SOSTDC1
SOX1 SPATA31A6 SPCS2 SPINK4 SPRR2B SRGN SRMS ST8SIA4 SWT1 SYNE2 TBC1D15 TBPL2 TCF21 TCHP TEX22 TEX52 TFDP1 TIGIT TMEM119 TMEM139 TMEM175 TMEM176B TMEM191B TMEM204 TMEM208
TMEM231 TMEM275 TMEM52B TNFRSF9 TNFSF10 TNFSF18 TNNI2 TRIM22 TRIM55 TSPAN1 TTC9B UBXN11 UGT1A8 UGT2B17 UPK3A USP3 VWA3B WNT2 WT1 XCL1 XPO5 ZNF569 ZNF831
